Organism: Homo sapiens
Source: CM4AI KOLF21J CRISPRi Gene Perturbation Atlas, Harmonizome

Up-regulated genes (289):
AANAT, ABCB1, ACOT12, ACSL4, ACTG2, ADGRA3, ADH1A, ADH4, AGBL1, AGT, AKAP14, AKT3, ALDH3B1, ALDOB, ALPG, AMBP, AMMECR1, ANGPTL7, ANKRD63, ANO5, ANXA8, ARGFX, ARHGEF9, ATOH7, ATP1A4,
ATP2C1, ATP5PD, ATP6V0A4, B3GNT7, B3GNT9, BAAT, BAG2, BCL2, BTLA, C19orf73, C1QTNF12, C5AR1, C5orf46, C7orf78, CATSPERT, CATSPERZ, CCDC177, CCDC198, CCDC6, CCDC7, CCR6, CD8B, CDH6, CDHR4, CEACAM20,
CEL, CELA2B, CEND1, CFAP54, CHRND, CLDN34, CLEC4C, CMTM6, CNOT1, COL7A1, CRYBB2, CT55, CYP2A13, CYP2A6, CYP2J2, DAPL1, DDIT3, DES, DLL4, DNAAF19, DNAJC12, DOCK3, DRAM2, DRC2, DYNC2I1,
EGFL6, ERAS, ERVFRD-1, ESYT2, F2RL3, F5, FAM167B, FAM184A, FAM90A1, FDFT1, FGF8, FHDC1, FLRT2, FNDC5, FPR2, FZD9, GABRA1, GAGE10, GALNT15, GJA4, GLIPR1L2, GLRA3, GNAT3, GP1BA, GPNMB,
GPR101, GPR61, GRAMD4, GRIN3A, GRM2, GSTT2, H1-8, H3-5, HAPSTR2, HGD, HHATL, HMGCR, HMGCS1, HRG, HRH1, HSD11B1, HSPA1L, IFIT1B, IFIT5, IHO1, INHBE, INTS11, ISL2, KANSL1L, KCNJ1,
KCNJ4, KIAA1755, KIAA2012, KLHDC1, KY, LAPTM5, LAT, LDAH, LHFPL7, LOC124906010, LRRN4CL, LY6L, MAEL, MALSU1, MAP3K7CL, MAPK11, MB, MEI1, MGST3, MIB2, MMP12, MPIG6B, MSMO1, MSR1, MTFR1,
MUC16, MYH3, MYH7B, MYL3, MYOZ1, NCCRP1, NELL1, NFE2, NGF, NHERF4, NHLRC1, NLRP2, NMT1, NOP16, NPAP1, NPC1L1, NR3C2, NRGN, NT5C1B, NTRK2, NWD1, NXPE3, OAT, OLIG1, OPALIN,
OR14A16, OR2A42, OR56A4, P2RX2, P2RX7, P2RY13, PAPOLB, PBX3, PCDHB10, PCDHGA9, PDE7A, PDLIM4, PDZRN4, PIERCE2, PITPNA, PKD2L1, PKHD1L1, PLEKHG7, PMEPA1, PNCK, POU3F2, PPP1R14C, PPP2R5B, PRG4, PRIM2,
PRODH2, PRR15L, PRRT1B, PRRX1, PRSS27, RASA4, RASD1, RASSF6, RBM20, RERGL, RETREG2, RFX6, RHOBTB2, RIIAD1, RIMKLA, RIMS2, RIPPLY2, RNF222, RNF31, RTN3, SAR1B, SARM1, SCN2A, SCT, SEC14L6,
SEL1L, SELE, SERPINA11, SERPINB9, SERPIND1, SHCBP1L, SHISA7, SIGLEC15, SIRPB1, SLC12A3, SLC22A9, SLC25A34, SLC36A2, SLC43A3, SLC46A3, SLC47A2, SLC52A1, SLC6A1, SMKR1, SMLR1, SNX16, SP6, SPACA9, SPINK14, SPON2,
SQLE, SREBF2, SRL, SULT1A2, SVOP, SYT5, TAF7L, TBC1D2, TEKT1, TGM3, TMEM259, TMEM45B, TMT1B, TNIP3, TNMD, TPBGL, TRIM50, TSHZ1, TSKS, UBE2U, UCP2, UNC93A, UQCR11, USP50, USP9X,
UTP6, VSTM1, WBP1L, WDR64, WSCD1, YTHDF3, ZAR1L, ZBBX, ZBED5, ZBTB14, ZBTB20, ZGLP1, ZNF532, ZNF630

Silenced gene: ATP6V1F
